Organism: Mus musculus
Source: Enrichr library TF Perturbations Followed by Expression
Set type: genes differentially expressed after knockdown, knockout, mutation or overexpression of the named gene
Resource: http://www.ncbi.nlm.nih.gov/geo/

Up-regulated or higher (102):
- Rpl23 (ribosomal protein L23)
- Rpl13a (ribosomal protein L13A)
- Rps7 (ribosomal protein S7)
- Ndufa6 (NADH:ubiquinone oxidoreductase subunit A6)
- Rps5 (ribosomal protein S5)
- Rbms1 (RNA binding motif, single stranded interacting protein 1)
- Lilrb4a (leukocyte immunoglobulin-like receptor, subfamily B, member 4A)
- Rplp0 (ribosomal protein lateral stalk subunit P0)
- Rpl3 (ribosomal protein L3)
- Eef1a1 (eukaryotic translation elongation factor 1 alpha 1)
- Eomes (eomesodermin)
- Tpt1 (tumor protein, translationally-controlled 1)
- Rplp1 (ribosomal protein lateral stalk subunit P1)
- Sell (selectin, lymphocyte)
- Il27ra (interleukin 27 receptor, alpha)
- Rpl13 (ribosomal protein L13)
- Pdcd4 (programmed cell death 4)
- Cd44 (CD44 antigen)
- Rps15a (ribosomal protein S15A)
- Snord104 (small nucleolar RNA, C/D box 104)
- Gzmk (granzyme K)
- Vmp1 (vacuole membrane protein 1)
- Tmsb10 (thymosin beta 10)
- Rplp2 (ribosomal protein lateral stalk subunit P2)
- Gimap4 (GTPase, IMAP family member 4)
- Hsd11b1 (hydroxysteroid 11-beta dehydrogenase 1)
- Pdk1 (pyruvate dehydrogenase kinase, isoenzyme 1)
- Rps29 (ribosomal protein S29)
- C1qbp (complement component 1, q subcomponent binding protein)
- Rps8 (ribosomal protein S8)
- Rps14 (ribosomal protein S14)
- Rps12 (ribosomal protein S12)
- Gzmm (granzyme M (lymphocyte met-ase 1))
- Edf1 (endothelial differentiation-related factor 1)
- Slc25a40 (solute carrier family 25, member 40)
- Uba52 (ubiquitin A-52 residue ribosomal protein fusion product 1)
- E2f5 (E2F transcription factor 5)
- Rps11 (ribosomal protein S11)
- Ndufv3 (NADH:ubiquinone oxidoreductase core subunit V3)
- B2m (beta-2 microglobulin)
- Ppia (peptidylprolyl isomerase A)
- Sumo2 (small ubiquitin-like modifier 2)
- Rps21 (ribosomal protein S21)
- Rpl18a (ribosomal protein L18A)
- Rps17 (ribosomal protein S17)
- Rps2 (ribosomal protein S2)
- Naca (nascent polypeptide-associated complex alpha polypeptide)
- Katnb1 (katanin p80 (WD40-containing) subunit B 1)
- Lsm4 (LSM4 homolog, U6 small nuclear RNA and mRNA degradation associated)
- Rpl26 (ribosomal protein L26)
- Id2 (inhibitor of DNA binding 2)
- Rpl15 (ribosomal protein L15)
- Rpl37a (ribosomal protein L37a)
- Rpl19 (ribosomal protein L19)
- Fen1 (flap structure specific endonuclease 1)
- Rpl10 (ribosomal protein L10)
- Plaat3 (phospholipase A and acyltransferase 3)
- Plac8 (placenta-specific 8)
- Rpl35a (ribosomal protein L35A)
- Ctsw (cathepsin W)
- Tma7 (translational machinery associated 7)
- Anp32b (acidic nuclear phosphoprotein 32 family member B)
- Psmb8 (proteasome (prosome, macropain) subunit, beta type 8 (large multifunctional peptidase 7))
- Rps3 (ribosomal protein S3)
- Rpl36a (ribosomal protein L36A)
- Rps15 (ribosomal protein S15)
- Rps20 (ribosomal protein S20)
- Rpl38 (ribosomal protein L38)
- Rpsa (ribosomal protein SA)
- Sec11c (SEC11 homolog C, signal peptidase complex subunit)
- Rps27a (ribosomal protein S27A)
- Rpl32 (ribosomal protein L32)
- Mrpl41 (mitochondrial ribosomal protein L41)
- Rps23 (ribosomal protein S23)
- Casp1 (caspase 1)
- Rpl7a (ribosomal protein L7A)
- Ndufv2 (NADH:ubiquinone oxidoreductase core subunit V2)
- Hcst (hematopoietic cell signal transducer)
- Rps10 (ribosomal protein S10)
- Crtam (cytotoxic and regulatory T cell molecule)
- Thy1 (thymus cell antigen 1, theta)
- Rps28 (ribosomal protein S28)
- Rpl5 (ribosomal protein L5)
- Pdcd5 (programmed cell death 5)
- Myc (Myc proto-oncogene, bHLH transcription factor)
- Gmfg (glia maturation factor, gamma)
- Psmb10 (proteasome (prosome, macropain) subunit, beta type 10)
- Rpl23a (ribosomal protein L23A)
- Cd52 (CD52 antigen)
- Psme1 (proteasome (prosome, macropain) activator subunit 1 (PA28 alpha))
- Rps24 (ribosomal protein S24)
- Cwc15 (CWC15 spliceosome-associated protein)
- Psmb6 (proteasome (prosome, macropain) subunit, beta type 6)
- Ly6e (lymphocyte antigen 6 family member E)
- Rpl8 (ribosomal protein L8)
- Rpl34 (ribosomal protein L34)
- Rpl27 (ribosomal protein L27)
- Rpl41 (ribosomal protein L41)
- Uqcr11 (ubiquinol-cytochrome c reductase, complex III subunit XI)
- Ccl5 (C-C motif chemokine ligand 5)
- Eef1b2 (eukaryotic translation elongation factor 1 beta 2)
- Polr2k (polymerase (RNA) II (DNA directed) polypeptide K)

Down-regulated or lower (408):
Abracl, Actg1, Actr3, Adcy7, Adnp, Ahnak, AHSA2P, Akirin1, Akna, Ankrd13a, Anxa1, Ap1m1, Ap3s1, Arfip1, Asah1, Atf1, Atp10d, Atp11b, Atp1b3, Atp2b1, Atp5f1a, Atp5mc3, Atp5pb, Atp6ap1, Atp6ap2,
Atp6v0c, Aven, Bcap31, Bcl11b, Bloc1s2, Bmi1, Bms1, Btbd10, Btg1, Btg2, Cab39, Cacybp, Canx, Capn2, Capza1, Casp2, Cbfb, Ccng1, Cct3, Cct4, Cct5, Cct6a, Cct7, Cd2, Cd3g,
Cd48, Cd5, Cd53, Cdc42, Cdc42se1, Cdipt, Cdk11b, Cdk17, Cetn2, Chmp5, Chordc1, Chsy1, Cks2, Clk1, Clptm1l, Cmas, Cnbp, Cnn2, Cnpy4, Cntd1, Cox4i1, Cox6b1, Cox6c, Cox7a2l, Cpne1,
Crip1, Csde1, Cse1l, Ctbp1, Scp2, Ctnnb1, Ctsd, Ctss, Cul1, Cyb5r4, Cyba, Cytip, Dad1, Dapl1, Dazap2, Dcaf13, Ddx17, Ddx3x, Ddx5, Degs1, Dek, Dennd4c, Dhx15, Dhx9, Dap3,
Dnaja1, Dnaja2, Dnajb1, Dnajc15, Dnmt1, Dock10, Dock11, Dpysl2, Dusp1, Dvl1, Dynll1, Eef1d, Eef2, Egln2, Eif1, Eif3e, Eif4a2, Elovl5, Emc2, Ep300, Esyt1, Ets1, Ewsr1, F2r, Fam107b,
Fam114a2, Fam13b, Fam168b, Fam32a, Fbl, Fgf13, Fhip2b, Flna, Fnta, Fos, Fxyd5, Fyb1, Gbp7, Ghitm, GIMAP3P, Glul, Gnai3, Golga7, Gpbp1, Gramd1a, Gramd4, Grpel1, GVINP1, Gzma, Gzmb,
H1f2, Hars1, Hax1, Hint1, Hmgn1, Hnrnpa1, Hnrnpa2b1, Hnrnpa3, Hnrnpab, Hnrnpf, Hnrnph1, Hnrnph2, Hnrnpk, Hnrnpm, Hnrnpu, Hprt1, Hsdl1, Hsp90aa1, Hsp90ab1, Hspa1a, Hspa1b, Hspa5, Hspa8, Hspd1, Hspe1,
Hsph1, Ice1, Ifi209, Ifng, Ik, Il18r1, Il2rg, Immp1l, Inpp5b, Irf1, Itgb2, Itm2b, Ivns1abp, Jtb, Jun, Kcnj8, Klhl6, Klrc1, Klrd1, Klrg1, Krtcap2, Lamtor1, Lamtor3, Lamtor5, Larp4b,
Lat, Lck, Ldha, Lgals1, Lgals3, Lrrc8c, Lrrfip1, Lrwd1, Lsp1, Luc7l3, Magoh, Magt1, Man2a1, Manf, Mat2a, Matr3, Mcl1, Mcts1, Mdh2, Med10, Mettl23, Mknk2, Mob1a, Morf4l2, Mrfap1,
Mrpl24, Msn, Mtpn, Myl6, Mylip, Myo1g, Nap1l4, Naxe, Ndfip1, Nfkbia, Nfkbid, Ngdn, Ngly1, Nme2, Nop10, Npc2, Npm1, Nptn, Sf1, Nrros, Nt5c, Nudt16l1, Nup153, Oaz1, Oga,
Ormdl1, Oser1, Ostm1, P4hb, Padi2, Paip2, Park7, Pcbp1, Pcna, Pcnp, Pdcd6, Pde3b, Pebp1, Pgd, Pgk1, Picalm, Piezo1, Pigq, Pld3, Pmaip1, Polr2b, Polr2g, Ppp1ca, Ppp1cc, Ppp1r12a,
Ppp1r18, Ppp2r1a, Ppp4r2, Ppp6c, Pptc7, Prdx1, Prkar1a, Prkcq, Prpf19, Prpf4b, Psmb3, Psmb4, Psmb5, Psmc3, Psmd6, Ptges3, Ptp4a2, Pttg1, Rab1a, Rab5a, Rab8b, Rabggtb, Ran, Rap1a, Rap1b,
Rapgef2, Rars1, Rassf5, Rbm45, Rc3h1, Rdx, Rgs2, Rheb, Rnf111, Rnf115, Zfp36, Rnf145, Rnps1, Rpa1, Rpl17, Rpl22l1, Rpn1, Rsrp1, Rtn3, Rybp, S100a4, S1pr4, S1pr5, Saraf, Sec11a,
Selplg, Sema4f, Senp3, Septin9, Serp1, Sf3b1, Sft2d1, Sgk1, Sh3bgrl3, Sirt7, Skp1, Slc3a2, Slc44a2, Slc71a2, Smad4, Smpdl3a, Snrpd2, Snrpe, Snx17, Spcs2, Spcs3, Spn, Srp14, Srsf7, Ssr3,
Stk10, Stk17b, Stk4, Sucla2, Sumo1, Sun2, Taf13, Tagln2, Tbca, Tbx21, Tcp1, Tent4b, Tent5a, Timm23, Tm9sf2, Tm9sf3, Tmbim6, Tmed2, Tmed9, Tmem128, Tmx1, Tnfaip8, Tnks2, Tomm20, Tpm4,
Tra2b, Trappc8, Ttc13, Tuba1a, Tuba1b, Tuba4a, Twf2, Txnip, Ubc, Ube2d3, Ubxn1, Ubxn4, Ugdh, Upf3b, Uqcc3, Uqcrb, Vbp1, Vdac3, Vim, Vps4b, Wdr82, Wnk1, Wtap, Xpo1, Ypel5,
Ythdc1, Ywhab, Ywhah, Ywhaq, Yy1, Zfand6, Zfp36l1, Zranb2

Gene set: ZBTB7B KO MOUSE GSE17812 CREEDSID GENE 1681
Study: GSE17812
